Organism: Homo sapiens
Source: Harmonizome dataset Tahoe Therapeutics Tahoe 100M Perturbation Atlas
Set type: drug perturbation
Association: gene-drug perturbation associations by differential expression of gene following drug perturbation
Measurement: gene expression by RNA-seq

Increased expression (100):
- SERPINA1 (serpin family A member 1)
- C3 (complement C3)
- FNDC3B (fibronectin type III domain containing 3B)
- RPS6 (ribosomal protein S6)
- RPS12 (ribosomal protein S12)
- MDM2 (MDM2 proto-oncogene)
- ZNF292 (zinc finger protein 292)
- RPL37A (ribosomal protein L37a)
- GBE1 (1,4-alpha-glucan branching enzyme 1)
- TFPI (tissue factor pathway inhibitor)
- IGFBP1 (insulin like growth factor binding protein 1)
- RPS8 (ribosomal protein S8)
- ELL2 (elongation factor for RNA polymerase II 2)
- RALGAPA2 (Ral GTPase activating protein catalytic subunit alpha 2)
- DDIT4 (DNA damage inducible transcript 4)
- MAN1A1 (mannosidase alpha class 1A member 1)
- P4HA1 (prolyl 4-hydroxylase subunit alpha 1)
- RPL17-C18orf32 (RPL17-C18orf32 readthrough)
- HSP90AB1 (heat shock protein 90 alpha family class B member 1)
- ID2 (inhibitor of DNA binding 2)
- GAPDH (glyceraldehyde-3-phosphate dehydrogenase)
- RPL7 (ribosomal protein L7)
- RPL11 (ribosomal protein L11)
- FTH1 (ferritin heavy chain 1)
- RPS3 (ribosomal protein S3)
- FHIP1A (FHF complex subunit HOOK interacting protein 1A)
- KMT2E (lysine methyltransferase 2E (inactive))
- GSE1 (Gse1 coiled-coil protein)
- RBPJ (recombination signal binding protein for immunoglobulin kappa J region)
- RB1CC1 (RB1 inducible coiled-coil 1)
- RNF19A (ring finger protein 19A, RBR E3 ubiquitin protein ligase)
- RPL9 (ribosomal protein L9)
- HMGA1 (high mobility group AT-hook 1)
- ARFGEF3 (ARFGEF family member 3)
- ROBO1 (roundabout guidance receptor 1)
- HSP90AA1 (heat shock protein 90 alpha family class A member 1)
- GOLGA4 (golgin A4)
- YAP1 (Yes1 associated transcriptional regulator)
- PHYHIPL (phytanoyl-CoA 2-hydroxylase interacting protein like)
- RPLP2 (ribosomal protein lateral stalk subunit P2)
- SETD5 (SET domain containing 5)
- VEGFA (vascular endothelial growth factor A)
- RPL3 (ribosomal protein L3)
- PABPC1 (poly(A) binding protein cytoplasmic 1)
- NDRG1 (N-myc downstream regulated 1)
- APOA2 (apolipoprotein A2)
- RPS21 (ribosomal protein S21)
- SBF2 (SET binding factor 2)
- SLC41A2 (solute carrier family 41 member 2)
- CRLS1 (cardiolipin synthase 1)
- SPTBN1 (spectrin beta, non-erythrocytic 1)
- RICTOR (RPTOR independent companion of MTOR complex 2)
- BHLHE40 (basic helix-loop-helix family member e40)
- DTNA (dystrobrevin alpha)
- MLLT10 (MLLT10 histone lysine methyltransferase DOT1L cofactor)
- KTN1 (kinectin 1)
- KMT2C (lysine methyltransferase 2C)
- RPL28 (ribosomal protein L28)
- FMNL2 (formin like 2)
- RPS17 (ribosomal protein S17)
- MXI1 (MAX interactor 1, dimerization protein)
- LRRTM4 (leucine rich repeat transmembrane neuronal 4)
- RPS14 (ribosomal protein S14)
- RPL5 (ribosomal protein L5)
- UACA (uveal autoantigen with coiled-coil domains and ankyrin repeats)
- TRA2A (transformer 2 alpha homolog)
- RPL12 (ribosomal protein L12)
- EGLN1 (egl-9 family hypoxia inducible factor 1)
- DSCAM (DS cell adhesion molecule)
- MAGI2 (membrane associated guanylate kinase, WW and PDZ domain containing 2)
- USP47 (ubiquitin specific peptidase 47)
- SDC4 (syndecan 4)
- EIF4B (eukaryotic translation initiation factor 4B)
- TPT1 (tumor protein, translationally-controlled 1)
- RPS2 (ribosomal protein S2)
- ESYT2 (extended synaptotagmin 2)
- GRK3 (G protein-coupled receptor kinase 3)
- MT2A (metallothionein 2A)
- ZFP36 (ZFP36 zinc finger CCCH-type)
- LCOR (ligand dependent nuclear receptor corepressor)
- EEF1A1 (eukaryotic translation elongation factor 1 alpha 1)
- HSP90B1 (heat shock protein 90 beta family member 1)
- RPL13A (ribosomal protein L13a)
- PTBP3 (polypyrimidine tract binding protein 3)
- SFTPA2 (surfactant protein A2)
- PRELID2 (PRELI domain containing 2)
- RAPGEF1 (Rap guanine nucleotide exchange factor 1)
- SERPINE1 (serpin family E member 1)
- BNIP3 (BCL2 interacting protein 3)
- PDE8A (phosphodiesterase 8A)
- FAM13A (family with sequence similarity 13 member A)
- MAP4K3 (mitogen-activated protein kinase kinase kinase kinase 3)
- PHF21A (PHD finger protein 21A)
- MED13L (mediator complex subunit 13L)
- SET (SET nuclear proto-oncogene)
- PFN1 (profilin 1)
- NPM1 (nucleophosmin 1)
- RANBP9 (RAN binding protein 9)
- RNF145 (ring finger protein 145)
- RPS13 (ribosomal protein S13)

Decreased expression (100):
IGF2 GPC6 FN1 NKD1 EHBP1 VCL ITGAV ANKRD1 AKAP12 SLC38A2 SAMD4A DLC1 GPAM LMCD1 BCL2L1 APOB NPAS2 DNAH17 FAM107B PEG3 PTCHD4 MAML2 FARP1 DST TRIO
ITGB1 GPC3 SMURF2 ZBTB20 DSPP ZNF644 MYO1E FBF1 PAWR PDLIM5 TM4SF1 FOXP1 EXT1 UBASH3B CP PLCB1 TPM4 SRGAP1 LOC112694756 EGR1 LPP PTPRK FRMD5 RERE DDX5
ITGA2 SNTB1 SMAD3 TRIM26 ABTB3 LIMS1 TNFSF14 ARIH1 FAT1 IGF1R SLC7A1 VMP1 ACTN4 THBS1 GK PTPRF SLC20A2 BMPR2 TGFBI DCBLD2 RNF213 CDH2 GNB1 ENAH HSPA5
KLF6 GRB10 STAT1 SIPA1L1 RIGI DNAH5 CADM1 EIF4G3 MBNL2 DOCK4 CRIM1 STK17A ASAP2 SCN9A TNS3 FILIP1L CHIC2 ABTB2 AHNAK ZFHX3 IMMP2L TPM1 HDAC4 FNDC3A RAI14

Gene list: Nimesulide_HepG2/C3A
Nimesulide perturbation in HepG2/C3A cell line (Tahoe Therapeutics)
